BRD-K02708799_GSK-1059615_HEPG2_24_h_0.12_um
Homo sapiens, Harmonizome dataset LINCS L1000 CMAP Signatures of Differentially Expressed Genes for Small Molecules

Set type: small molecule perturbation
Association: gene-small molecule associations by differential expression of gene following small molecule perturbation
Measurement: gene expression by L1000 assay

Increased expression (26):
- 1060P11.3
- ASAP2 (ArfGAP with SH3 domain, ankyrin repeat and PH domain 2)
- BMP4 (bone morphogenetic protein 4)
- COL11A1 (collagen type XI alpha 1 chain)
- CYBA (cytochrome b-245 alpha chain)
- ENO2 (enolase 2)
- ERBB3 (erb-b2 receptor tyrosine kinase 3)
- FBN2 (fibrillin 2)
- GJA1 (gap junction protein alpha 1)
- H1-10 (H1.10 linker histone)
- HBB (hemoglobin subunit beta)
- IRS2 (insulin receptor substrate 2)
- KDELR3 (KDEL endoplasmic reticulum protein retention receptor 3)
- LOX (lysyl oxidase)
- LTBP3 (latent transforming growth factor beta binding protein 3)
- MDK (midkine)
- P4HTM (prolyl 4-hydroxylase, transmembrane)
- PAN2 (poly(A) specific ribonuclease subunit PAN2)
- PROM1 (prominin 1)
- RELB (RELB proto-oncogene, NF-kB subunit)
- SORBS3 (sorbin and SH3 domain containing 3)
- STXBP1 (syntaxin binding protein 1)
- TNFAIP6 (TNF alpha induced protein 6)
- TNS3 (tensin 3)
- UCHL1 (ubiquitin C-terminal hydrolase L1)
- ZNF185 (zinc finger protein 185 with LIM domain)

Decreased expression (52):
- PAK1IP1 (PAK1 interacting protein 1)
- CCND2 (cyclin D2)
- SCAF11 (SR-related CTD associated factor 11)
- MCAM (melanoma cell adhesion molecule)
- ALDH1A2 (aldehyde dehydrogenase 1 family member A2)
- CALD1 (caldesmon 1)
- IGHM (immunoglobulin heavy constant mu)
- SCGB2A2 (secretoglobin family 2A member 2)
- KRT15 (keratin 15)
- COL14A1 (collagen type XIV alpha 1 chain)
- PDGFRA (platelet derived growth factor receptor alpha)
- STK17A (serine/threonine kinase 17a)
- SPTSSA (serine palmitoyltransferase small subunit A)
- SCGB1D2 (secretoglobin family 1D member 2)
- ENC1 (ectodermal-neural cortex 1)
- IGF1 (insulin like growth factor 1)
- HLA-DQB1 (major histocompatibility complex, class II, DQ beta 1)
- MAP2K3 (mitogen-activated protein kinase kinase 3)
- MSMB (microseminoprotein beta)
- MT1X (metallothionein 1X)
- BAZ1A (bromodomain adjacent to zinc finger domain 1A)
- CSTA (cystatin A)
- SPINK1 (serine peptidase inhibitor Kazal type 1)
- AKR1B10 (aldo-keto reductase family 1 member B10)
- COL4A6 (collagen type IV alpha 6 chain)
- RAD51C (RAD51 paralog C)
- MT2A (metallothionein 2A)
- SERPINE1 (serpin family E member 1)
- GSTT1 (glutathione S-transferase theta 1)
- BLNK (B cell linker)
- SPDEF (SAM pointed domain containing ETS transcription factor)
- HSPB8 (heat shock protein family B (small) member 8)
- TFF3 (trefoil factor 3)
- MT1E (metallothionein 1E)
- ARL4A (ARF like GTPase 4A)
- NKX3-1 (NK3 homeobox 1)
- MT1H (metallothionein 1H)
- SELENBP1 (selenium binding protein 1)
- AZGP1 (alpha-2-glycoprotein 1, zinc-binding)
- GREB1 (growth regulating estrogen receptor binding 1)
- SERPINF1 (serpin family F member 1)
- PTGDS (prostaglandin D2 synthase)
- JCHAIN (joining chain of multimeric IgA and IgM)
- PALLD (palladin, cytoskeletal associated protein)
- CPM (carboxypeptidase M)
- GATA6 (GATA binding protein 6)
- OLFM4 (olfactomedin 4)
- AKAP12 (A-kinase anchoring protein 12)
- MT1HL1 (metallothionein 1H like 1)
- C7 (complement C7)
- H2BC8 (H2B clustered histone 8)
- SERPINA3 (serpin family A member 3)
